Gene set: CERS2
Species: Homo sapiens
Database: Harmonizome dataset LINCS L1000 CMAP CRISPR Knockout Consensus Signatures
Description: ceramide synthase 2. This gene encodes a protein that has sequence similarity to yeast longevity assurance gene 1. Mutation or overexpression of the related gene in yeast has been shown to alter yeast lifespan. The human protein may play a role in the regulation of cell growth. Alternatively spliced transcript variants encoding the same protein have been described. [provided by RefSeq, Jul 2008] (NCBI Entrez Gene Database, 29956)
Link: https://ncbi.nlm.nih.gov/gene/29956
Set type: gene perturbation
Association: gene-gene associations by differential expression of gene A following perturbation of gene B
Measurement: gene expression by L1000 assay

Increased expression (250):
IFI27, MX1, TM4SF1, IFIT1, ISG15, HMOX1, RRAGA, CARMIL1, IFI44L, KRT17, HSPA1A, RELB, IFIT3, F2RL1, IFI6, MT1G, MT1X, TNFSF10, LYPD1, AMDHD2, FN1, HERC6, CADM1, SSBP2, PARP12,
CXCL8, IFI44, MT1H, CCNA1, SFN, UPP1, OAS2, SLC7A11, CNOT4, CDKN1A, KDM5A, IRF7, KRT14, CXCL5, BHLHE41, DEFB1, HSPA6, RSAD2, ABHD4, MT2A, SLC30A1, GPRC5A, SAMD9, BCL3, ADAMTS1,
RRAD, S100A11, SCGB1A1, MT1HL1, COL11A1, SAT1, ADO, TNFRSF12A, LMCD1, KRT5, S100A2, ASNS, SQSTM1, RNASET2, H2BC12, AQP3, H2AC6, MT1F, LAMC2, IRF9, HSPA2, ISG20, KLK10, PLXNB2, HSPH1,
PMEPA1, TSPAN8, MT1E, TGFA, BAMBI, KRT6A, VAMP8, CSRP1, HOMER1, ALOX5, KLK11, CYP4B1, KRT6B, ZBED2, PHLDA2, NEU1, CYB5R1, ASXL2, PTGS2, DNAJB2, KLHL24, NDRG1, MVP, GATA6, DHCR24,
CRYAB, OASL, OPHN1, FEM1C, AKR1B10, ALDH3B1, LIMK2, TNFRSF10B, NCF2, RRAGD, PI3, DRC9, IGF1R, FOSL2, MYRF, TMEM140, UBFD1, CD55, CCN2, TIPARP, ETHE1, DDIT3, ATF3, LHFPL2, DOK5,
TPD52L1, FSCN1, DAPK1, XBP1, SLC18A1, CSTA, BCAT1, CHAC1, TRIM22, TSPAN1, JUP, BIK, TIMM22, NUPR1, JPT1, ZNF217, MX2, POLDIP2, APOL2, SLPI, H2BC5, HK2, PMAIP1, IFIT2, TYMP,
DSP, KRT16, TRIM29, SNX11, RAB9A, TNIP1, IRF1, RIGI, TRIM38, MALL, ADAM10, LGALS3BP, POPDC3, AUTS2, SPATA20, FCGR2A, IPO13, RTP4, S100A10, SMARCA2, TCTA, TAX1BP1, SRPX, MBNL2, IFI35,
ELF3, SLC3A2, COMMD3, OAS3, ADGRE5, PLIN2, SP110, PKP1, INHBB, FABP5, STC1, FUCA1, MAGEA1, TWIST1, TGFBI, PLEKHB1, MAGEA3, BCAS1, SERPINA5, SULT1C2, TFPI2, OAS1, KRT81, STK17A, SMAD3,
PERP, PDLIM4, AMIGO2, SPRR2B, TGFBR2, PSEN1, GALC, CASP10, MAP4K4, P4HA2, ID4, HERC5, SOX4, IL1RN, CCL8, EFNA1, ATP6V0E1, LPIN1, UBE2L6, KMT5B, TENT5A, NOTCH2NLA, SGCE, BAZ2A, ZNF410,
PPP1R15A, SLC12A2, PFKFB3, WT1, VPREB1, GRN, MAMLD1, ARHGEF2, AKR1C1, PDGFA, SH3GLB1, GADD45B, DNAJB1, AQP1, FLNB, JAG1, IGF2BP3, PDXK, YTHDF1, ANPEP, MAD1L1, PDZK1IP1, HIP1R, RCAN1, INPP4B

Decreased expression (250):
AKAP8 BMP4 PRKAR2B OLFM1 PCP4 BEX1 SPRED2 PCLAF NUSAP1 AZGP1 TMEM158 RGS5 KIF20A HPGD ALDH1A2 MAP7 PRDX2 CXCL14 NTS CD52 FCER1A PRKACB RNF130 LEPR TMSB15A
BCL11A MCM6 PODXL ESR1 FAM3C NRGN GGH TCEAL9 TFF3 LGR5 OIP5 CD302 PDIA3 TFF1 LTF NQO2 HOXB2 COL4A3 ANP32E RNASE2 SLC5A6 NDN DSCC1 LARS1 ASPN
BSPRY RTN3 SNAP25 NFASC WASHC4 CD36 PLPP3 NNMT SLC26A2 FSTL1 BIRC5 PSIP1 NOVA1 TMEM38B SV2A POLE2 INSM1 PRPF4 NCOA3 RAD23B DLD ASCL1 AKR1B1 MTHFD1 ITGAE
TOP2A DACH1 NR2F1 CEACAM5 LIMA1 GRIA2 DHFR TARDBP DLGAP5 PPP2R1B E2F8 PCSK1 PRKCB ANXA6 FAM120A CCNA2 LTA4H KIF15 SUB1 SMC2 MTARC1 CCNB2 ESM1 GINS1 PPA2
FZD10 KLHL23 RRM1 TSPAN12 HNRNPA3 RAPSN PSRC1 ITGB3BP NCAPD3 INSIG1 PRC1 SUCLG2 EREG TAL1 FXYD6 FANCI FBXO11 MAN1A2 OLFM4 ROCK2 ASF1B MSH2 SCD NETO2 LIN28A
ACSM3 RUFY3 KIF11 LMNB1 HELLS MREG WDR7 FABP7 LXN MAP3K5 CYP2J2 PRUNE2 FKTN POLR2L CCND2 RRM2 SPARC GINS2 SPINK2 KANK2 TUBGCP3 PRKDC GATM CD83 IL27RA
AIMP1 RCAN2 LTB ADAMTSL3 PLEKHA1 HLA-DQA1 TMEM176A KCNE4 MPO STAT3 ADAM9 MTMR11 ICMT CHGB CD8A ID1 PCYOX1 ASPH RAD51 ZDHHC13 FGL2 CDC42BPA EXPH5 TMEM176B ATP2A3
EXTL2 STUB1 DPYD PTP4A2 FBXW2 HSD17B6 DDHD2 NCAPG2 PRG2 CCNE2 KDR KCNK3 DEK PSD3 CACNA2D2 GET1 NDFIP1 CXCL9 LRBA TMX1 FLT1 SLC39A6 BZW1 CPS1 SLC16A1
MMP9 TSPYL5 NUCKS1 A2M DCHS1 GNAQ GTPBP8 FEN1 SKP2 RTL8C RXRA STMN2 IMPA2 ARG1 CYP26A1 ASB13 HADHA LIN7C COL1A2 FADS1 JADE2 GNG10 IDH2 HMGB1 IGFBP5
CA11 ALDOC APLP2 B3GNT1 TRAF5 CNR1 LGALS1 SMC5 HOXB6 SMC4 UBL3 LTBP1 ARHGEF9 HOPX SRSF6 DNAJC9 BCL11B HNRNPH3 PTTG1 LRIG1 IARS2 MCM2 AOX1 TIA1 CBX5
